VU-0415010
Homo sapiens, Enrichr library LINCS L1000 Chem Pert Consensus Sigs

Set type: genes differentially expressed after treatment with a drug or compound
Resource: https://maayanlab.cloud/sigcom-lincs/#/Download

Up-regulated or higher (246):
ABCA8, ACKR3, ACTA2, ACTG2, ADGRG2, ADIRF, AGR2, AGTR1, AK1, AMPD3, AMZ2, ANO1, ANOS1, AOC1, APOLD1, AQP1, ARAP2, ARG1, ARL6IP1, ARMCX2, ARPP19, ASTN2, ATP5MC3, ATP8A1, B4GAT1,
BACE1, BAD, BCAS1, BCL11B, BIRC5, CALCA, CAPN6, CARTPT, CBR3, CCL4, CCNB1, CCNB2, CCND2, CCNG1, CD34, CD3D, CDH1, CDH11, CH25H, CHI3L1, CHRDL1, CKS2, CLEC7A, CNN1, COL14A1,
COX7B, COXFA4, CPE, CST7, CTSC, CXCL12, CXCL13, CXCL14, CYBRD1, CYP1B1, CYTL1, DCLK1, DDX60, DLK1, DPYSL3, DUSP2, DYRK2, EBP, EDNRA, EEF1A2, EGR2, EGR3, ELN, ENPP1, ENTPD1,
EPCAM, EPHA4, ERI2, ESRP2, EVI2A, FABP4, FABP5, FADD, FBLN5, FBN1, FCGBP, FOLR1, FSCN1, FST, FZD5, GAL, GALNT11, GALNT12, GALNT3, GAS1, GAS6, GATA3, GBP2, GJA1, GRWD1,
GUCY1A1, GUK1, HAS2, HAT1, HERC5, HERC6, HIGD1A, HMGCS2, HPGDS, HSPA8, ICA1, IFI44, IFI44L, IFI6, IFIT1, IFRD2, IGF1, ISG15, ITM2A, ITM2C, KLHL21, KPNA2, LGALS3BP, LPAR6, LPCAT1,
LPL, LSM5, LSM8, LTF, MAD2L1, MAF, MAGED2, MAN1A1, MAP3K5, MAP7, MATN2, MECOM, MFAP2, MFAP4, MMP9, MN1, MRC2, MREG, MRTFB, MXRA7, MYBPC1, MYH11, NELL2, NFATC3, NINJ2,
NME4, NPY1R, NRCAM, NTRK2, NUTF2, OGN, OLFM1, OLFML2B, OSBPL1A, OTULINL, PARM1, PBK, PEBP1, PENK, PIK3IP1, PIP, PLN, PLPP1, PMP2, PNMA1, PPARG, PPP2R3C, PPP3CA, PRDX2, PRKAA1,
PRKCB, PRPS2, PRR5L, PTGER3, PTGER4, PTHLH, PTPN13, PTPRN2, RAB40B, RAD51C, RAMP1, RET, RFC5, RGS1, RGS5, RNASET2, RNF144A, RPA3, RPL36, RRP8, RWDD1, SAMSN1, SDC2, SELENBP1, SERPINF1,
SFRP1, SFRP4, SLC35F2, SLC39A8, SLC6A8, SNAI2, SNX7, SORL1, SOX9, SPARCL1, SPRY2, SRI, SRPX, STAC, STUB1, SYNM, TAGLN, TCIM, TCN1, TENT5A, TESC, TFF1, TFF3, TGFB3, THBS4,
TIMM9, TMEM87A, TMPRSS4, TMSB15A, TNC, TNFAIP6, TOB1, TPBG, TRAPPC2L, TRH, TSPAN8, TTC39A, TYROBP, VAMP8, VDAC1, VPS28, VWF, WLS, XK, YEATS4, ZC3HAV1

Down-regulated or lower (245):
ABCC10, ACBD3, ACTN4, ADA, AGO3, AHCYL1, AIM2, AKR1A1, AKR1B1, AKR1B10, ALB, ALDH1A1, ALDH4A1, ALDH8A1, ALDOB, AMOTL2, ANKRD10, ANP32E, ANXA5, ARFGAP3, ARHGAP29, ARHGEF3, ASPH, ASRGL1, ATF4,
ATG3, BCL2L13, BEX1, BIK, BRD4, BST2, CAPNS1, CAST, CBS, CCDC86, CCN5, CD200, CD74, CD9, CDC25B, CDH2, CEACAM5, CEMIP, CFB, CHD7, CHIC2, CHORDC1, CHST15, CLMN, CLTB,
COL9A2, COL9A3, COPA, CORO2B, CREB1, CRIP1, CST6, CTBP2, CTH, CTSB, CUX1, DACH1, DDIT4, DHTKD1, DMXL2, DNAJA3, DNAJB1, DSP, DSTN, DUSP5, DZANK1, E2F2, EAF2, EDN3, EFHD1,
ELP1, EMP1, EPHX1, EREG, F12, FADS1, FADS3, FAM3C, FCHO1, FGB, FGF9, FGFR4, FGG, FLOT1, FNDC3B, FSD1, FXYD5, G6PD, GABBR1, GANAB, GDI1, GLDC, GLRX, GNAS, GNAZ,
GNE, GPATCH8, GPRC5A, HEBP2, HIBCH, HMOX1, HOMER3, HOXB2, HPD, HSD17B4, HSPA1A, HSPA6, IPO13, ITGA3, JCHAIN, JUND, KANK1, KLC1, KLK5, KMO, KRT15, KRT18, KRT23, KRT6A, KRT81,
LEF1, LIN37, LOXL2, LRRC1, LRRC8D, LYST, MAGEA12, MAGEA3, MAGEA4, MAGEA6, MCOLN1, MEIS1, MET, MFGE8, MICAL3, MICALL1, MICU1, MID1, MKKS, MME, MMP7, MT1E, MT1F, MT1G, MT1H,
MT1HL1, MT1X, MT2A, MXI1, NEDD9, NPIPA1, NSFL1C, NT5E, NVL, OAT, OPN3, PBX3, PCNA, PDGFRA, PDIA6, PEPD, PILRB, PLAAT3, PLAC8, PLCB1, PLIN2, PLK2, PLOD2, PLPP2, PLPPR1,
PNMA8A, POR, POU2AF1, PPP1R11, PPP1R15A, PRDX1, PRKAR2B, PSAP, REG1A, REG1B, REG3A, RIN2, RIPK4, RIPOR2, RNASE2, RNF13, RNF41, RRBP1, RRP12, RSRC2, RUBCNL, S100A7, S100A8, S100A9, SCGB2A2,
SDF2L1, SERPINB2, SERPINB5, SHTN1, SLC26A2, SLC47A1, SNX10, SNX5, SORBS2, SPEN, SPRED2, SQOR, SRC, SS18L1, STC2, STX1A, TASOR2, TBCB, TCL1A, TLN1, TLR4, TM4SF1, TMEM147, TMEM165, TMEM230,
TMEM45A, TNFSF10, TNS3, TPD52, TPST2, TRAM1, TRAPPC3, TRIB3, TUBA1A, TXNRD1, U2AF1, UCHL1, VAPA, VAT1, VLDLR, VPREB3, VTCN1, WIF1, XBP1, ZNF91
